# CPC003 HA1E 24H-ssr 69071-10.0

Organism: Homo sapiens
Source: Enrichr library LINCS L1000 Chem Pert
Set type: genes differentially expressed after treatment with a drug or compound
Resource: https://clue.io/

Up-regulated or higher (120):
- IQSEC3 (IQ motif and Sec7 domain ArfGEF 3)
- NR4A2 (nuclear receptor subfamily 4 group A member 2)
- CROCCP3 (CROCC pseudogene 3)
- POU4F2 (POU class 4 homeobox 2)
- ITCH (itchy E3 ubiquitin protein ligase)
- PLIN3 (perilipin 3)
- NPRL3 (NPR3 like, GATOR1 complex subunit)
- BCAR3 (BCAR3 adaptor protein, NSP family member)
- PRKCH (protein kinase C eta)
- FUBP1 (far upstream element binding protein 1)
- RNF167 (ring finger protein 167)
- NTRK2 (neurotrophic receptor tyrosine kinase 2)
- IMPG1 (interphotoreceptor matrix proteoglycan 1)
- EPS8 (EGFR pathway substrate 8, signaling adaptor)
- SEC63 (SEC63 protein translocation regulator)
- CCND1 (cyclin D1)
- DENND3 (DENN domain containing 3)
- GUF1 (GTP binding elongation factor GUF1)
- WASHC3 (WASH complex subunit 3)
- TAPBPL (TAP binding protein like)
- ANK1 (ankyrin 1)
- PPP1CA (protein phosphatase 1 catalytic subunit alpha)
- CYP1A2 (cytochrome P450 family 1 subfamily A member 2)
- HUS1 (HUS1 checkpoint clamp component)
- PRNP (prion protein (Kanno blood group))
- PTMA (prothymosin alpha)
- ZNF79 (zinc finger protein 79)
- ZNHIT6 (zinc finger HIT-type containing 6)
- PRPF18 (pre-mRNA processing factor 18)
- MAPRE3 (microtubule associated protein RP/EB family member 3)
- LEPR (leptin receptor)
- DDX3X (DEAD-box helicase 3 X-linked)
- IDS (iduronate 2-sulfatase)
- MTF2 (metal response element binding transcription factor 2)
- MARS1 (methionyl-tRNA synthetase 1)
- BRD3OS (BRD3 opposite strand)
- ZNF10 (zinc finger protein 10)
- ADRA1A (adrenoceptor alpha 1A)
- ASPN (asporin)
- PSG3 (pregnancy specific beta-1-glycoprotein 3)
- ATP1B1 (ATPase Na+/K+ transporting subunit beta 1)
- MPZL1 (myelin protein zero like 1)
- FSD1 (fibronectin type III and SPRY domain containing 1)
- FKBP1A (FKBP prolyl isomerase 1A)
- ACTL7A (actin like 7A)
- NR0B1 (nuclear receptor subfamily 0 group B member 1)
- ARHGAP19 (Rho GTPase activating protein 19)
- PSMD4 (proteasome 26S subunit ubiquitin receptor, non-ATPase 4)
- MAPK14 (mitogen-activated protein kinase 14)
- ZNF783 (zinc finger protein 783)
- BDH2 (3-hydroxybutyrate dehydrogenase 2)
- SERPINA6 (serpin family A member 6)
- AGER (advanced glycosylation end-product specific receptor)
- BAHCC1 (BAH domain and coiled-coil containing 1)
- KIF22 (kinesin family member 22)
- PMP22 (peripheral myelin protein 22)
- LILRB3 (leukocyte immunoglobulin like receptor B3)
- ITGB1BP1 (integrin subunit beta 1 binding protein 1)
- INO80B (INO80 complex subunit B)
- NR0B2 (nuclear receptor subfamily 0 group B member 2)
- FAM234B (family with sequence similarity 234 member B)
- MACO1 (macoilin 1)
- NFKBIB (NFKB inhibitor beta)
- TCP10L (t-complex 10 like)
- IER3 (immediate early response 3)
- ZNHIT3 (zinc finger HIT-type containing 3)
- MYCBP (MYC binding protein)
- NPAS2 (neuronal PAS domain protein 2)
- ZNF787 (zinc finger protein 787)
- TLK2 (tousled like kinase 2)
- CAST (calpastatin)
- TJAP1 (tight junction associated protein 1)
- ESR1 (estrogen receptor 1)
- CDX1 (caudal type homeobox 1)
- H3C8 (H3 clustered histone 8)
- CXCL2 (C-X-C motif chemokine ligand 2)
- NPBWR2 (neuropeptides B and W receptor 2)
- DPF2 (double PHD fingers 2)
- SYNRG (synergin gamma)
- CGGBP1 (CGG triplet repeat binding protein 1)
- NRXN2 (neurexin 2)
- PLA2G2E (phospholipase A2 group IIE)
- ALG12 (ALG12 alpha-1,6-mannosyltransferase)
- LY75 (lymphocyte antigen 75)
- ABHD6 (abhydrolase domain containing 6, acylglycerol lipase)
- UBR7 (ubiquitin protein ligase E3 component n-recognin 7)
- CAD (carbamoyl-phosphate synthetase 2, aspartate transcarbamylase, and dihydroorotase)
- ENTREP3 (endosomal transmembrane epsin interactor 3)
- BICD2 (BICD cargo adaptor 2)
- BCL6 (BCL6 transcription repressor)
- TBC1D1 (TBC1 domain family member 1)
- ATN1 (atrophin 1)
- IL16 (interleukin 16)
- ASMTL (acetylserotonin O-methyltransferase like)
- ALDOA (aldolase, fructose-bisphosphate A)
- GRIK1 (glutamate ionotropic receptor kainate type subunit 1)
- YME1L1 (YME1 like 1 ATPase)
- RBKS (ribokinase)
- TBX10 (T-box transcription factor 10)
- CTNNAL1 (catenin alpha like 1)
- IGHMBP2 (immunoglobulin mu DNA binding protein 2)
- PRKG1 (protein kinase cGMP-dependent 1)
- EPHX2 (epoxide hydrolase 2)
- FOXM1 (forkhead box M1)
- KDM6A (lysine demethylase 6A)
- TDRD3 (tudor domain containing 3)
- DNMT1 (DNA methyltransferase 1)
- GCLC (glutamate-cysteine ligase catalytic subunit)
- SFRP1 (secreted frizzled related protein 1)
- H2BC8 (H2B clustered histone 8)
- FZR1 (fizzy and cell division cycle 20 related 1)
- SNX11 (sorting nexin 11)
- ETF1 (eukaryotic translation termination factor 1)
- SOS2 (SOS Ras/Rho guanine nucleotide exchange factor 2)
- NUDT9 (nudix hydrolase 9)
- TIMP3 (TIMP metallopeptidase inhibitor 3)
- HUNK (hormonally up-regulated Neu-associated kinase)
- TAF6 (TATA-box binding protein associated factor 6)
- AOX1 (aldehyde oxidase 1)
- FERMT2 (FERM domain containing kindlin 2)

Down-regulated or lower (130):
PPIG FAIM CCDC92 ERBIN FICD GNB5 TRIM13 GPR12 THAP11 C11orf71 CR2 AP1M2 HEBP1 HCG4 DNAJC9 B9D2 CEP83 H3C11 CPNE3 ASGR2 ATP7A PLXND1 NUP133 CEP72 CEP135
HNRNPA3 AKT1 CSPG4 PPIL2 PGRMC1 FAS CD40 ZNF83 PPP4C SSBP2 COPZ2 CYP2A7 ACACA ADO DHRS7 RAD54L2 ETV6 CHRDL1 CTDSP1 CDK2 BATF USP14 ADH5 HSBP1 CALD1
ELAVL4 RAB27A FAM20B IGFBP1 CALM1 GGA1 WIPI1 CPNE1 DEPDC5 GULP1 TIPARP HLF CBFA2T2 AQP1 CYSLTR2 CNOT8 ASIC2 APC2 RADX HBS1L NAXD CCDC93 CD6 IGFBP2 CRHR1
CAV1 ARID1A DSG2 CLCN7 ARID5B CTDP1 ADSS2 ZNF91 DYRK1B STAMBP PXN DCK CCDC59 CMPK1 IPO13 CIAPIN1 GTF2H3 LRRC15 ACSBG1 BABAM2 AKR1C1 NIBAN1 CPS1 DHRS12 CCL18
YJU2 PRCP EP400 CUEDC1 FXR1 CSN1S1 PDIA6 NOS2 KCTD5 C6orf62 PPAT FNDC4 ZNF862 TMED10 EPOR ARL4C UFM1 C14orf93 NALF2 REX1BD APRT CA12 ESRRA ADAM18 ADCY2
ARHGAP28 DNAJC22 PRKACA CETN2 NOTCH1
